Screen: Cell-essential genes in KMBC-2
Species: Homo sapiens
Database: BioGRID ORCS
Description: To identify gene hits at an FDR < 0.05, ORCS estimated FDRs for the CERES Avana dataset using customized gold-standard positive and negative sets of genes. The custom positive set included genes essential in at least 90% of cell lines in both the CERES Avana dataset (PMID:29083409) and the 10 lines included in Bertomeu et al. (PMID:29038160). The custom negative set included genes essential in zero cell lines from one of the two datasets and in <=10% of the other dataset.
Cells: KMBC-2 (Urinary Bladder Cancer Cell Line)
Setup: Timecourse, 21 Days
Phenotype: cell proliferation
Library: Avana (CRISPRn, knockout, Cas9)
Format: Pool, negative selection
Genes scored: 17670
Analysis: CERES
Hit criterion: Score.2 (FDR) < 0.05
Study: Meyers RM (2017), PMID 29083409

Hits (1945):
RAN BUB3 POLR2L PSMD7 RPL37 SS18L2 KPNB1 PSMB3 KIF11 SNRPD1 VPS25 POLR3A CDC123 SARS1 CDCA8 CDC45 MED30 POLR2I RPL23 SMU1 RNPC3 SPC24 RPL12 SF3A1 FARSB
POLR2B CCT3 EEF2 POLR2J ANKLE2 SNRNP200 DDB1 TBC1D3C DPAGT1 YRDC MASTL CHAF1B TXNL4A ETF1 CCT4 POLR2A SFPQ RPS20 SNRPF RRM2 NCAPG CDK1 WDR43 PRELID1 CDK7
RPS9 WDR82 PSMB6 PSMD14 EIF3A PHF5A GINS2 DONSON NEDD1 PRPF19 PAFAH1B1 PFDN2 PSMD6 PSMA6 RACK1 EIF2S1 SF3B4 WEE1 PRPF31 RPS13 SF3B5 DBR1 PPWD1 MED11 RRM1
ESPL1 UTP4 RNGTT RPL11 PRPF8 CDC20 SRSF2 SNRPA1 COPB1 YARS1 BRF2 ALG11 SRSF7 RPL4 RUVBL1 POLR1C PCNA CDC7 XPO1 MMS22L RUVBL2 GINS1 COPS6 VCP LUC7L3
SBDS MYC MIS18A POP5 CHMP6 DDX49 TCP1 PSMA5 PSMA1 MED8 RPL9 UTP15 FAU ZPR1 POLR3K CDC5L SNRPE HNRNPK TBCB RPS11 POLR3H TUBGCP2 PSMB4 LSM2 POLR2D
NIP7 SDE2 ANAPC4 PSMA3 PSMD3 DYNLRB1 DHX37 SAP30BP MTBP CNOT3 INTS3 LTO1 TOP2A RPAIN NOL10 ELL TRMT112 SF3B3 U2AF2 CDC27 XRCC6 GEMIN5 INTS11 LONP1 SUPT6H
USP5 POLR3B GPN3 INTS9 TRRAP RPS16 RPL3 ECD RFC3 GPN2 RBM8A CLTC NUS1 HSPE1 DDX56 CHEK1 ZMAT2 GUK1 CENPW DUT SNRPD2 POLR2E EIF3G DHX8 MTREX
GSPT1 UBE2N RFC2 POLR2C RPL10A SMN2 AIRIM SNAPC1 UBE2M HNRNPH1 BIRC5 SRP14 NCBP2 SNRPB LYRM4 MAK16 SOD1 HEATR1 DNAJC17 XAB2 SNAPC5 SAE1 RPS29 SPC25 DHDDS
RPL27 BUD31 MARS1 TARS1 TRIAP1 PPP2R1A NUDT21 HDAC3 CFAP298 RPL8 AARS1 AURKB FBL TBC1D3H RPLP2 RPL18 MDN1 GTPBP4 ATP6V0C CDC16 TSR1 PLK1 POLD3 RBM22 ZNF830
PCBP2 PRPF38A RPA1 USP36 WDR75 FOXD4 TUT1 ATP6V1B2 HAUS5 PUF60 RPA2 SEC61A1 SRBD1 RCC1 LRR1 SNU13 ANAPC11 RABGGTB GPN1 CIAO3 RPS19 RBM14 U2AF1 PRPF6 EIF4A1
CPSF4 PSMC5 RPS3 RMP64 SF1 UBL5 RPAP1 KARS1 DHX33 ATP1A1 YJU2 ARIH1 NUP133 HSPA9 RPS6 EIF3B NUP43 COPB2 EIF2B3 EIF4A3 SF3A3 NSF RPP21 RPL19 SEPHS2
SF3A2 PDRG1 COPA QARS1 CIAO1 RPL24 RPS24 PSTK ZNHIT2 CNIH4 NFS1 PSMD4 CHMP2A RAE1 SAP18 TIMELESS PELP1 RPP40 TUBB SEC13 SLU7 NDC80 UFM1 UTP20 IK
SUPT5H BUB1B SSU72 CCT2 TBCA DAD1 EIF5 EFTUD2 CDC23 EPRS1 PRPF38B UBTF PDCD11 MRPL33 POLE2 YKT6 INCENP CPSF1 RPS28 PPP1R8 ECT2 RRP12 SNW1 PMPCB CWC22
OSGEP SNRNP25 ELP5 RPL14 SNAPC3 NACA ARL2 RPS27A TPR MCM5 MED4 CHMP5 YARS2 TANGO6 NUP85 TOMM22 DDX41 PPP2CA SMG1 RPLP0 ALG2 SUPV3L1 CLP1 NAA15 POLR1A
PSMG4 SBNO1 SRSF3 GRB2 MED1 PSMB2 PMF1 PSMA4 SNAPC2 DTL CRNKL1 NOP58 CENPK RAD51 GTF2A2 DCTN5 MCM7 CRCP TTC27 PRIM1 GGPS1 RPA3 ATP6V0B EIF3D DYNC1I2
NUP93 RPS14 POLE MRPL21 EXOSC8 PSMC3 HINFP RAD21 PSMD1 EIF3E PHB1 RPS25 RPS8 NEDD8 RPL5 RPN1 RPL32 TRAIP RPS12 CUL1 PFDN1 POLR2F RPL17 TAMM41 TRAPPC1
NUP88 DDX55 NOC4L HAUS1 PFDN6 WDR18 PPP1R2 PSMA7 CLNS1A PTPN23 TAF1C RPL7A NVL CEP43 ZBTB11 EIF1AD RPL7 ORC6 ST20-MTHFS HSPA5 PSMA2 DDX10 SNRPG SLC7A6OS PDCD2
SMC2 DCTN6 CDT1 POLR2K CKAP5 KIN NCBP1 DHX15 PSMB5 UFD1 KIF23 PHB2 RACGAP1 MARS2 GINS3 GARS1 IARS1 EIF3I SF3B1 NARS1 TOMM40 RPL13 SF3B2 ATP2A2 SRP54
RPL15 SPOUT1 HYOU1 RPP30 DTYMK WDR74 TRNT1 PPP1R10 EIF3CL CENATAC RSL24D1 PCBP1 CARS1 SMARCB1 CHD4 RBM25 MED9 MCM2 UBR4 DDX42 RPL31 NUF2 CACTIN IMP4 BUD23
THOC7 PWP2 ATP6V1F TAF6 TICRR EEF1A1 ZMAT5 FBXO5 NCAPD2 WBP11 BORA COPS5 CHCHD1 NOC3L WDR73 RBBP6 NUP62 IMP3 RBM17 TONSL RPL35 HAUS6 COPS3 MED26 LSM7
URB1 RPL27A POLR1F SNRNP70 SMC4 TRAPPC4 WARS1 THOC5 DYNC1H1 BCLAF1 TUBG1 SMC3 CENPN NAE1 SASS6 SART1 EIF3H ACTL6A CDK2 UBA2 RPS15A GTF3A TNPO3 BOP1 BMS1
COPS4 NAA50 UPF2 RPS17 H3C15 CDAN1 AKIRIN2 NIFK NOP56 ATP6V1A BYSL VHL RPL18A SART3 SNRNP40 POLR2G SLC39A7 COG3 MED6 RPL37A SEH1L POLR3F NXF1 GRPEL1 TINF2
LETM1 NELFB NOB1 NOP16 PPA1 RNMT TFIP11 TRAPPC3 MRPL57 SON CTCF INTS7 MAD2L2 RPL36 THOC3 PRC1 SMG5 SNAP23 HNRNPM ERH DDX47 SACM1L AURKA TERF2 ISY1
URI1 ELOB EXOSC1 IARS2 SNRNP27 EP400 EIF2B4 NMD3 AK6 SNRNP35 LSM8 TARDBP CHORDC1 PAK1IP1 KRR1 COX7C POLD1 MTPAP SNRPC RPP14 NUTF2 LRPPRC FLII INTS5 TARS2
NLE1 EXOSC2 PYROXD1 GPS1 TUBGCP4 MZT1 EIF3M THOC1 RABGGTA IPO13 MCM6 BRIX1 VPS13D RPS23 ANAPC2 GTF2F2 MTOR XPO5 NOP10 HJURP VIRMA AHCTF1 TGS1 PTCD3 OIP5
DDX51 NAT10 NHP2 MED17 ELAC2 RPS3A CMPK1 NOP2 UQCRFS1 PRELID3B CIAO2B EBNA1BP2 CPSF3 NRF1 PSMD13 SGO1 TUBGCP6 CDC37 CHERP MRPS21 TIMM10 SSRP1 RPL26 GRWD1 HARS1
SOD2 SHQ1 MED28 NRBP1 KANSL3 MSTO1 PSMG3 RPS7 HNRNPU PAM16 HSPD1 UTP3 PPARGC1B CDK11A TUBA1C CDK9 TPX2 CAPZB ISCU PRMT1 TUBGCP5 RFT1 FAM25G AFG2B NCAPD3
ATP5F1B TTI2 GNL2 CPSF2 GTF2B EXOSC4 PSMD12 MRPL18 TOPBP1 H2BC11 TOP3A RPL38 MCM4 PMPCA AFG2A MRPL53 DPH3 SPDL1 RIOK1 RBM39 SYMPK CENPA GBF1 SKP2 NDUFS5
NAPA TSG101 CDC6 MRTO4 NOP9 MED22 SRRM1 WDR3 STIL NFYC RPS15 SNRPD3 NPLOC4 ZNF559 POTEG SRP72 MRPL10 COPG1 EXOSC6 UPF1 PGS1 SYF2 RFC5 GMPPB RPS2
KIF18B TTI1 RIOK2 ATP5ME XRN2 TXN MRPL43 PPIL4 GEMIN6 PAXBP1 NOL9 USP8 DDOST PSMD2 EIF3F COPS8 SNRPB2 TMED7 CCT5 SENP6 RRN3 GTF2E1 CSTF1 WDR12 CHCHD4
WDR55 ERCC2 CHAF1A PI4KA ACTR2 ATP6V1G1 NDUFB4 RRS1 ABCE1 RPN2 ANKRD20A2P NUP98 POLR2H VARS1 MRPS16 NUP205 TRAPPC8 UBAP1 MVK GINS4 RBM19 NHLRC2 PRPF40A UBA3 NDUFAB1
HNRNPC UBA5 CSE1L TPT1 FCF1 VPS28 KRI1 PPP1R11 WNK1 DNAAF10 ZNF207 MRPL39 RSL1D1 CCNH EXOSC10 DDX18 ELP3 CRKL INTS1 PDAP1 IPO7 SNIP1 RANGAP1 AQP7 MRPL41
DDX54 PNPT1 ILF2 METAP1 PABPN1 GEMIN4 COX17 DARS1 TAF5 ATP5F1D RPL23A EXOSC3 HAUS3 PCF11 KCMF1 TMED2 JAZF1 ATP5MF RRP7A BRF1 CYCS PSMD11 PLK4 COPZ1 ALDOA
EIF2B2 SYS1 MED18 RBBP4 NUDC ESF1 BANF1 LARS1 ELP6 UBE2L3 OTOP1 NOTCH2NLA MRPS23 CDCA5 ALG14 DCTN3 STX4 SPCS3 NOL6 ABCF1 ZNG1B RPAP2 DMAP1 UFL1 KAT8
PREB ACTR8 DBF4 MYBBP1A TBCC HAUS8 TAF8 MAD2L1 CTDP1 MRPL49 POLR3C FNTB TP53RK PES1 NUP160 TBCD HYPK U2SURP SMNDC1 DIS3 ROMO1 CCNA2 SMG6 KIF14 OR2T3
RTF2 SEM1 MRPS31 MMS19 PSMC1 MRPL15 ELP1 CENPH NSMCE3 WDR77 EXOSC5 EXOSC7 RPAP3 UTP18 INTS4 MCL1 FEN1 HMGCR PHAX SCFD1 UQCRH EEF2KMT KTI12 ATP6V1E1 WDR5
EIF6 BRCA2 BUB1 NFYB XRCC3 MRPL38 EIF4E HMGCS1 PPP6C RGPD6 RARS2 SMG7 HARS2 MAP3K7 PRPF3 CDC40 MCM3 BANP TAF7 PPP4C WDHD1 PCID2 KRABD5 RPL6 NMT1
VPS41 MRPS9 ARCN1 METTL14 MCM3AP NDUFA8 CSNK2B FIP1L1 MAD2L1BP RPS18 USPL1 INTS8 NAA25 TMEM258 SNF8 EIF2B1 CEP192 POLD2 HSPE1-MOB4 PSMD8 MED20 ZC3H13 CCDC174 AQR RBM42
CSTF3 LTV1 PPAN SRSF1 TFDP1 CEP131 SUGT1 MRPL4 NCAPG2 RAD51D ANAPC5 CENPT COX15 POLR3D TRAPPC11 WDR24 MRPS6 SRP68 ANAPC1 CENPC HAMP HGS NPAT EXOSC9 NUP50
DHPS AGAP6 ZBTB35 AAMP ALG1 NDUFB8 MRPL16 CHMP3 ALYREF MED7 MIS18BP1 PABPC1 TTC1 DDX59 SPATA31A6 POLR1B RBBP5 PPIL2 KIF18A MRPS11 EARS2 FAM86B1 TRIP13 MPHOSPH10 GPX4
BCAS2 GTF2H2C TFAM TUBB8 ICE1 MNAT1 RBMXL1 POP1 ATR RPS27 GET3 MRPS12 MRPS14 RUMY2 KIF20A GJA3 LSM3 CIAPIN1 RAD51C RPSA METTL16 NDUFS1 DCLRE1B RPLP1 SEC61G
RAD17 ARGLU1 SRP19 STX5 CTNNBL1 CPSF6 NDUFB6 PELO MAT2A LCE1C XRN1 MTRF1L TLN1 H2BC13 GGTLC2 ICE2 ATP5F1E SNAPC4 TRAPPC5 ARMC7 TSPYL5 PLRG1 SFSWAP UQCRC2 PAF1
COQ4 STRAP NOP14 RPS19BP1 MFAP1 MIPEP TOE1 NAA35 EEF1B2 TOMM20 ATP5F1C PPP1R15B MRPL27 MRPL17 AARS2 CHMP1A ZC3H8 CRLS1 UQCRQ PRMT5 ANAPC15 DDX27 TELO2 IPO9 MIS12
SEPSECS DHX9 MRPS18B NBEAL1 URM1 DCTN2 TEDC1 TIMM44 NELFA GTF2E2 PPP1R12A MRPS10 NUP107 RPL7L1 TUBA1B MYBL2 CCDC86 ANLN CINP IFT70A NCAPH TEX10 CCT6A CYC1 USP7
MRPL32 MRPS24 RPL41 ZNF492 TBC1D3B EFL1 RCL1 CTU2 SUPT16H WTAP PKMYT1 PDCD6 NOL12 YPEL5 NOL7 NBPF11 DDX20 TEDC2 DR1 RBBP8 SPCS2 POLR1E SMARCE1 TRIT1 POLR3E
PFDN5 UTP23 NOM1 RBAK-RBAKDN TACC3 GNB1L COPS2 SLC25A3 TSEN54 MRPS5 PPIL1 DDX21 GTF3C2 MOCS3 NDUFA11 NUP54 MYO1H OST4 PRPF18 TBL3 BARD1 MRPL20 NSA2 RAB6A ORC1
MRPL13 DDX24 NUBP1 CCNB1 CWF19L2 DNM2 PSMC6 EEFSEC COX5B ATRIP COPE DHX16 RPTOR NDOR1 POU5F1B RNPS1 TICAM2 RCC1L KLC2 ZNF317 WDR25 EWSR1 TSC22D2 OLFML3 DSN1
RPL29 SUGP1 MEPCE H2BC6 ACTR1B OSTC PFDN4 GTF2H4 EPN3 ALG1L1P ESS2 RPL34 ISCA2 FCGR1BP NDUFA2 MRPL12 H2BC4 POLR1H PFN1 GAR1 AFG3L2 YJU2B ATL2 RBM28 729574
ARGFX H2AC20 RPS5 AATF KAT5 H3C13 FAM32A TIMM13 PPIA PRRC2A MRPS22 RTCB DDX23 STARD7 INTS2 OR1J1 RPF1 ACO2 NSMCE1 TPP2 EPC2 EIF5A WDR70 MRPS27 MRPL34
HLA-C MYADM HNRNPL GTF2H1 GFER MED10 SKA3 PIK3R4 CMTR1 ETFB WDR46 UBE2I IPO11 RNF4 WDR7 CCDC59 IFITM3 GTF3C6 TIPIN PSMC2 MED21 RBM48 DICER1 PDCD5 CCNL1
PSMB7 ZNF676 EIF4G1 SMC5 COX6C POLA2 RXRA CHTF8 CIT ZCRB1 TRAF2 WBP1 DDX6 E2F3 DIDO1 PSME1 NDUFA6 INS MRPL14 POLG2 H2BC14 NDUFB9 NDUFAF8 PRPF4 GFM1
MRPS18A MED31 CNOT9 GOSR2 PTPA HAUS4 GMPS PIK3C3 FGF10 SRPRB INTS10 PTPMT1 YBX1 SETD1A TAF1D MRPL35 ATF4 CNN2 NDUFAF7 NUP153 COG4 ZNF763 SETDB1 H2AC4 THG1L
MFN2 PNISR STXBP3 YY1 CDC73 EEF1E1 CENPE CCT8 RTF1 CHMP7 AHCY PPP1R7 ZFP69B PPME1 EXOC3 PLA2G10 CEBPZ NAA20 FARSA XRCC5 OR4F21 MRPS18C COG2 SRP9 E2F1
NRDE2 CWC27 NCAPH2 NUBP2 LAMTOR4 TWNK OR1D2 TMED8 VPS33A RAD9A MRPL23 ACIN1 ARRB1 UBC GCN1 SLC9B1 PDCD6IP PDCD7 LINC03124 RPF2 PDE4DIP PPIE COASY PSMB1 NDUFB10
ZNG1E COX11 MRPS7 ACTR10 EEF1G SF3B6 EIF4B GNL3 FMC1-LUC7L2 DENR LRRC37A3 MCMBP NOLC1 NKAPD1 MRPL36 RARS1 FASTKD5 ZNF382 NUP155 TFB2M YEATS4 ATP5PB TIMCC THAP1 PET117
YEATS2 PPRC1 CNOT2 MRPL19 NDUFS2 EIF3L VPS18 NDUFA3 VMP1 ZNHIT3 TUBD1 EFR3A NDUFB3 RTTN AGAP5 IFITM2 UTP11 PPY OR2M3 ANKRD11 NBPF3 GAPDH URB2 RINT1 STRN
GLE1 TSFM ZNF442 LIN9 TTC4 C19orf53 FTSJ3 TBCE C1QBP DLG1 COA7 DPY19L2 LSG1 RNF8 MRPS25 NDUFAF3 SDHD CTR9 DDX19A MRPS28 GRSF1 YTHDC1 RPL28 ACTR1A GOLGA6A
VPS51 OR5K2 MRPL55 REV3L SUMO2 FBXO42 PRKRIP1 UXS1 MRPL44 MYH9 YAE1 WSCD2 NDUFS8 PTPN11 FARS2 RRP9 KRTAP4-2 QRSL1 PPP2R3C MRPL9 ASB4 ZFP90 NCKAP1 PRORP TUBGCP3
BRCA1 SURF6 PGAM1 CFD NOP53 UBQLN4 EIF2B5 MTG2 ILF3 C8orf33 RFC4 NPIPA1 BCAR1 DDX11 PPARG CBX1 ACTB MRPL28 ARF4 TIMM22 NUDT4 IRS2 BRD4 ZNG1C MKRN1
RRP15 MIOS KRTAP5-7 GAK SDHC WBP1L KLF7 NUP214 SNAP29 OR7D4 NDUFA10 VARS2 OR2T5 PPA2 BRAT1 UBE2D3 MRPS34 SEC61B GEMIN7 ING3 SNUPN DHX30 CRIPTO RPP38 ERCC3
EDC4 TNXB NFKBIE SEC63 ST20 STON1-GTF2A1L MAU2 LRRC15 METTL17 ATP5MG UQCRB TAF2 AURKAIP1 CHLSN RRP1 UBXN4 TMA16 RCOR1 VPS37A LIMS1 SKP1 FXN LSM11 TADA2A NPB
MED29 SNRNP48 UBA52 TOR2A MRPL3 SRSF11 VPS36 TRIM49C CMIP HMGN2 LAMTOR3 TNNT2 LSM6 HOXD13 PALM2AKAP2 METTL3 DNTTIP2 ZNF468 ISG20L2 NDUFB7 MRPL45 EIF1 SRRT TAF1B POLRMT
RANBP2 BCL2L1 PPM1E INTS6 HSF1 MOG OR2T29 PYM1 PSMC4 RNF20 ATP5F1A ZBTB17 RNF168 BDP1 NUCB1 H3-3A HSCB GET1 STAT5A COA5 PPIH ATP5PO MRPL40 CPNE7 ANKRD49
CHMP4B GLRX5 SYT1 KNTC1 ANKS6 MAGOH SDC1 KNL1 KCTD10 BRIP1 PLEKHN1 TXNL4B ZW10 KANSL2 FNTA UTP25 NUCLEOLIN ARHGAP23 NAPG H2AX INTS13 WAC TSEN34 OR11H1 NOC2L
RNF31 STX18 INTS12 FAF2 LSM4 BCCIP PTMA NDUFC2 BIRC6 GSTT2B CAP1 YPEL1 TTK KIF2C RHOQ SLX9 DNAJC8 MRPS26 EGFR PTTG1 MRPL54 TEF CCDC144A TPH2 DAP3
SRSF6 CFLAR EIF2S2 GTF2H3 CCNK OR7A10 ZNF284 PSD4 GTF3C1 UPF3A HOXC10 TBL1XR1 MRPL50 MST1 TFAP4 TP63 EXOC1 DNAJA3 EIF5B ZNF728 C9orf78 KRT10 PTAR1 LENG8 SSBP3
LARS2 DCTN4 CCT7 PC MED27 TERF1 FOXM1 USF2 OR8A1 OR1E2 CDC42 TAF10 GALP TOP1 PGD WDR83OS RPE PWP1 ATXN10 RBSN ZFP1 KCNA10 CEP97 TUBE1 RAC3
ORC3 FADD OTX1 SIN3A CSNK1A1 HECTD1 INTS14 ZC3H18 ZWINT NFRKB VPS45 NSD1 ZNF33B UQCRC1 SLC25A10 DUSP22 BRK1 TSEN2 RPL17-C18orf32 KCNC3 RNF14 UQCC2 IMPDH2 E2F6 GTF2H2
COX5A DDRGK1 FAM133B CYP2A13 RSRC2 TADA3 NBAS EXOC4 DDX39B ASS1 CFAP20 RPL30 COX19 MRPS30 SLC39A10 USP19 ARPC4 EPS8L3 LAMTOR2 SMAGP MRPS35 FOXD4L6 RREB1 NOL11 CSDE1
VEZT MRPL48 TAF12 GPR61 ERAL1 DCTN1 SH3RF2 ZFP57 TMSB10 BCS1L ZNF14 ZNF335 DYNC1LI2 MRPL46 TIMM29 ABCB10 LRRC37B ZNF816-ZNF321P CHGA TUBB4B DPM2 ZCCHC9 MRPL51 NUFIP1 OR6F1
PRDM10 LIN54 ADRM1 COX4I1 TIMMDC1 GOLGA8K NDC1 DPPA5 MRPS2 RPS21 SLC35B1 GTF3C4 HIRA RMI1 SERBP1 DPM3 ADSL SARS2 SEC16A MRPL58 ZNF407 NOPCHAP1 SUPT4H1 PALB2 KLHL11
CCDC74B ASF1B HMGA1 IBA57 FBXW11 BTF3 NOL8 METTL1 OR8D1 BTF3L4 TMEM242 CPAMD8 USP10 NME6 SCAF1 NELFE MKNK1 GPRIN2 STIMATE-MUSTN1 PARS2 DROSHA SGPP1 PTK2 PRCC CADM4
MZT2A CHCHD2 ABHD17A TULP1 NSUN4 AP2S1 PDE12 VMA12 POTEI SPRTN C1D ESPN SKIC8 SOS1 SLBP ATP6V1H ELOA3BP MRGBP SRFBP1 CBLN1 OR8K1 MRPL37 MLST8 XRCC2 NUDCD3
SPAG5 CEP85 FZR1 C4A UROD GYS1 PLGLB2 MTRNR2L8 NAA30 DNMT1 KIAA1143 ZZZ3 SETD5 CMKLR1 TCOF1 HECTD2 THAP11 TGFB1I1 FOXL2 DRG1 ORC5 ZNF254 NDUFV2 NDE1 EIF4G2
ZNF574 CCDC78 OPA1 ATP6V1C1 SRF PKM WASHC5 TRMT5 SETD1B QRICH1 SRPRA SSB ELP2 VMA22 DDN C1orf74 PRSS50 DEK BUD13 GPR17 C1QTNF4 GTF3C5 NSL1 ZMYND8 TBC1D29P
TEFM BAP1 OR1J4 H2AC18 RIPK1 IDI2 MRPL2 METTL15 CS YME1L1 VPS8 TEPSIN NASP DPPA3 ARHGAP9 SLC7A5 ZBED2 SDAD1 GPATCH1 NPM1 DNAJB6 MARCHF5 DRD5 TWF1 TEAD3
C6orf15 CDK12 WDR88 OR4F4 HROB CXCL14 NDUFB2 ATP10B NDUFS3 SAP130 ZNF24 PRKRA PCDHA4 PHF12 PHC1 RBX1 GTF2A1 BHMT2 PLEKHG3 FAM120A2P MRPL1 REXO2 SLC25A28 PNO1 TTF2
POLQ TPTE2 TGIF2-RAB5IF ZNF692 NSMCE2 MRM2 FRG2 COA3 DXO BECN1 ANKRD36 MTRFR ABT1 BAK1 SLC39A5 CTU1 LSP1 HAO2 COQ2 CDC26
